Silenced gene: SMIM26
Species: Homo sapiens
Database: CM4AI KOLF21J CRISPRi Gene Perturbation Atlas, Harmonizome

Up-regulated genes (257):
ABCC11, ABCG5, ABHD16B, ABRAXAS1, ACOT4, ACP3, ACR, ACTL8, ADRA1A, ADTRP, AHCTF1, ALDH18A1, ANKRD2, ANKRD52, AQP7, ARL5C, ASB4, ASB5, ASIC3, ASL, ASPG, ATP13A5, ATP6V0A4, BARHL1, BATF2,
BCL7A, BDH1, BHLHA9, BLNK, BMP3, BMP8B, BRDT, BTBD1, C10orf53, C17orf113, C1orf87, C2orf81, C7, CABLES1, CCDC17, CCN5, CCR3, CD14, CD1C, CD300LG, CD80, CDH15, CDH26, CDKN2D, CEACAM6,
CEMP1, CEP295NL, CEP63, CEP83, CFAP45, CHCHD5, CIB3, CIMAP2, CIMIP5, CIMIP7, CIROZ, CLEC7A, COPB2, CPSF1, CRABP2, CRX, CTNNA2, CTNNAL1, DAND5, DCAF4L1, DMP1, DMRTA2, DMRTB1, DNAAF8, DNAJC18,
DPM3, DTNB, DUSP29, DUXB, DYNAP, DYNC1H1, EBLN1, EIF6, ELF3, EOMES, EPHB3, ERCC6, EYA1, FAM163B, FBP2, FMO3, FOXI2, FRMPD1, GAL3ST2, GALR3, GBP2, GDPD4, GH2, GLUD2, GNG8,
GORASP1, GPD2, GPR146, GPR150, GPR179, GPR26, GPR62, GRAMD2B, GRXCR2, GSC, GYPB, H3C10, H3C14, HGD, HIGD1C, HLA-DOA, HNRNPCL1, HSPB9, HTR4, ID2, IDH2, IL5RA, IMPDH2, ING4, KCNA3,
KCNRG, LCP1, LDHD, LDLRAD2, LHX9, LMOD2, LRP5, LRRC36, LRRC43, LRRC61, LRRC73, LRRD1, LTAP1, LY6H, LY96, MAP3K19, MARK1, MATCAP2, MEIG1, MMP13, MMP19, MRC1, MRPL34, MS4A13, MTCL2,
MUC22, MUSK, MYBPC1, NAPSA, NCR1, NKPD1, NOTCH2NLR, NSUN6, NXF2B, NYX, OR14A2, OR2A42, OR4M2, OR56B1, OSTN, P2RX1, PANO1, PAPSS2, PCDHA1, PCDHGB3, PDZD9, PEAR1, PGM1, PHOSPHO1, PICALM,
PITRM1, PMFBP1, POU2AF1, PPBP, PPP1R27, PRICKLE4, PTH1R, PTPRG, RABGGTB, RAPSN, RFTN2, RHCE, RNASE6, RNF183, RPL17, RPL21, RPL27, RRP9, SCRT2, SCTR, SEMA4D, SERPINB4, SERPINC1, SFTPB, SIAH3,
SIK2, SKIL, SLC17A8, SLC22A8, SLC23A1, SLC30A1, SLC32A1, SLC35G5, SLC38A3, SLC38A8, SLC6A20, SMIM41, SNTN, SNX12, SOCS7, SPAG4, SPATA22, SPATA4, SPHKAP, SPSB2, SPTY2D1, STAP1, STARD6, SVOP, SYNGR4,
TBX1, TBX15, TCERG1L, TCN1, TDRD10, TDRD9, TECRL, TEX19, TGM2, THSD1, TIMMDC1, TLE4, TMCC1, TMEM217, TNNI1, TOMM7, TRIM77, TRPC6, TWF1, TXNL1, UCP1, ULBP1, WNT9B, YRDC, ZBP1,
ZFYVE16, ZNF362, ZNF492, ZNF534, ZNF543, ZNF616, ZNF784
